AIFM1
Homo sapiens, CM4AI KOLF21J CRISPRi Gene Perturbation Atlas, Harmonizome

Up-regulated genes (254):
CD1C, CFP, BSX, KCNS1, COX7A2L, TMEM238L, FGF7, ABLIM3, LRP2BP, EVI2A, WFDC11, ZBTB38, NAT16, XKR7, NRXN2, IL10RA, RHO, HHEX, SULT1A2, VXN, EDDM13, ZFP30, FGF16, HTR1B, GALR3,
PRELP, GRXCR2, INPP5B, CCL25, ANPEP, CCDC187, CHRND, IKBKG, CCDC174, PRR35, LY86, GRIN2C, SLC6A12, TMEM217, CRTAC1, ANKRD53, WFDC5, SLC35A5, OAS3, NECTIN4, FOXD1, CKS1B, AFF1, HOOK1, STEAP4,
CEP70, RASSF6, CLDN2, SYT5, PLA2G12B, SMIM18, IGSF1, DDIT4, KCNC1, C10orf105, H1-8, TIGD3, CARNS1, TTC29, GALNTL5, FAM43B, ELF4, ANO3, C8orf74, NRN1, CFLAR, PLA2G4D, SPDEF, NPIPB9, CD3E,
UTRN, GSTM5, LTB4R2, AICDA, KCNAB3, TOMM20L, CFAP97D2, DLG1, NPC1L1, GCGR, FKBP8, RPLP2, MYF5, GPER1, HIC1, HEY2, BARX2, PLG, DDTL, FEZF2, HLA-DQA1, SAMD11, TGM2, TRPC5OS, HTRA4,
KLHL34, IRX4, TRIM46, CD177, MUC5B, MMRN1, AKR1C2, CFAP299, NTN5, ZNF516, ITGA11, SERINC4, IL11, LRRC15, APOC2, ODAPH, CBY2, OPN5, MYLK2, SHOX2, OR6B1, DAO, N4BP2L2, RALYL, PRICKLE2,
ACTL8, RPS7, MYH8, EBF4, CTXND1, MAFK, FXN, NT5C1B, CNTN6, PROX2, PITX2, TEKT1, PGAM4, IGHMBP2, PIN1, LDHAL6A, BEST3, VSIR, HEATR9, SLC45A2, OR1L8, NOX1, GSTT4, CER1, C19orf67,
PPP1R16A, RYR2, MKX, A3GALT2, WDR87, IFNK, MRFAP1L1, MRPL47, SLC7A11, HSPB9, PTPN7, IL17B, EFCC1, ADCY4, FKBP1C, LOXL4, TMEM253, ZNF585A, PSAT1, B3GALT2, DNAH1, SAP25, NANOS2, ZNF285, ZC2HC1B,
KLF9, ADGRD1, USH1G, CD53, KLLN, FYB1, PLVAP, TLR1, GABARAPL2, VIT, IPMK, TUBA3E, DUSP10, ERAS, KXD1, CHP1, BHLHA9, NOTUM, VSTM5, SSTR3, SYT15, PSMA1, DGAT2L6, GUCY1A1, SOFU1,
KLK3, AGPAT2, PAX5, PARP3, ATM, MYL4, LRRN4, VPREB3, MAP4K3, MS4A6E, HPX, CAPN1, MUC7, C1QL4, KCNK3, NUPR1, PHGDH, FMO2, SMPX, TAS2R13, GC, FBP1, CCDC70, C10orf95, PARP10,
SCN7A, MGAT4B, PRSS33, NR1H4, MOV10L1, PHOX2A, CNTN5, MUL1, CFHR3, COLEC11, OTOP2, RPL12, TECTB, CLCNKA, RGL4, RNF149, LPAR5, KBTBD12, RXFP2, DET1, MYH7B, DDC, OR1C1, TRIM65, ZNF177,
TXNDC8, ICE2, CD300E, MS4A12
